Menadione_KATO III
Homo sapiens, Harmonizome dataset Tahoe Therapeutics Tahoe 100M Perturbation Atlas

Menadione perturbation in KATO III cell line (Tahoe Therapeutics)

Set type: drug perturbation
Association: gene-drug perturbation associations by differential expression of gene following drug perturbation
Measurement: gene expression by RNA-seq

Increased expression (100):
FGFR2, HSPA5, FNDC3B, ARHGAP32, MAML2, KLHL29, AGAP1, MBNL2, LMO7, GOLGA4, ZFAND3, GFPT1, LRRFIP1, LPP, FLNB, ANKRD11, MYOF, IARS1, SEC31A, COG5, TES, ZCCHC7, EXT1, NPSR1, CDK13,
TIPARP, KDM6A, ITGA6, CTNNA1, AREG, VMP1, HM13, FGD4, MYH9, PPP1R15A, OSBPL10, BTBD9, DSPP, JMJD1C, INTS6, SLC7A11, RBM39, HYOU1, PICALM, ATXN1, TANC1, KMT2C, SAMD12, RUNX1, NEDD4L,
PTPRK, ERRFI1, FNIP1, CTBP2, PDIA6, HSPA9, SLC20A2, SIK3, SPTBN1, PPP6R3, GRB10, ZSWIM6, DSCAM, EPS8, TRIM2, IGF2BP2, PUM2, BIRC6, POTEF, ASAP2, SOS1, ATF7IP2, ITCH, CDK6, FTH1,
TJP1, SLC38A2, PTPRN2, BCL2L1, SLCO1B3-SLCO1B7, FOXO3, RALGAPA2, ESRP1, HERPUD1, CTNND1, VCL, HDAC9, ARHGAP26, RABGEF1, CLTC, DLC1, CADPS2, MBNL1, EIF4A2, TSC22D2, ANXA2, RCOR1, PSME4, MCU, MB21D2

Decreased expression (100):
TMSB10, GAPDH, B2M, TMC5, RPS19, FTL, RPLP1, RPL23, S100P, LOC112694756, NDRG1, SCD, H1-0, ATF5, EIF1, S100A6, PGK1, RRBP1, IFI27, RPL35A, S100A9, HLA-A, RPS6, CLDN4, RPS3,
ARL6IP1, TOP2A, RPL18, HSP90AA1, TUBB4B, PPDPF, RPL35, RPL12, RPL26, SERPINB1, GSTP1, EPCAM, LMNA, CLDN7, AGR3, FDFT1, NUCKS1, S100A10, COXFA4, HLA-E, RPL32, ALDOC, SEC61G, S100A11, KRT18,
PTMA, IFITM3, CBX3, ZBTB7A, HSP90B1, EMP1, ELF3, RPS21, RPL8, RPS27, P4HA1, RPL36, RPS16, RPL28, SKAP2, PFN1, ID1, KRT19, H3-3B, RPL19, GPX2, IFITM1, RPL17-C18orf32, RPS29, RPS12,
ARPC1B, KLF6, SERF2, MYL12B, PSMA7, LY6E, GNB2, COX6C, ATP5F1E, CALM1, RPL30, HSD17B12, HMGA1, RPL34, HLA-C, RPL27, LOC102724023, ROMO1, PLSCR1, ST14, LYZ, CST3, ACACA, TPI1, MKI67
